# CRCGN014_HEPG2_24H:E23

Organism: Homo sapiens
Source: Harmonizome dataset Carcinogenome Chemical Perturbation Carcinogenicity Signatures
Set type: small molecule perturbation
Association: gene-small molecule perturbation associations by differential expression of gene following small molecule perturbation
Measurement: gene expression by L1000 assay

hydrazobenzene 40.4 um perturbation at 24 h in HEPG2 (Carcinogenome)

Increased expression (22):
- MAP7 (microtubule associated protein 7)
- HLA-DRA (major histocompatibility complex, class II, DR alpha)
- RRS1 (regulator of ribosome synthesis 1)
- HERC6 (HECT and RLD domain containing E3 ubiquitin protein ligase family member 6)
- PPP1R13B (protein phosphatase 1 regulatory subunit 13B)
- PIH1D1 (PIH1 domain containing 1)
- INTS3 (integrator complex subunit 3)
- AXIN1 (axin 1)
- CHN1 (chimerin 1)
- RPP38 (ribonuclease P/MRP subunit p38)
- FBXO7 (F-box protein 7)
- MYLK (myosin light chain kinase)
- GPATCH8 (G-patch domain containing 8)
- TBPL1 (TATA-box binding protein like 1)
- DIPK1A (divergent protein kinase domain 1A)
- CXCL2 (C-X-C motif chemokine ligand 2)
- PMM2 (phosphomannomutase 2)
- P2RY10 (P2Y receptor family member 10)
- GATA3 (GATA binding protein 3)
- CCL11 (C-C motif chemokine ligand 11)
- BTK (Bruton tyrosine kinase)
- POMT1 (protein O-mannosyltransferase 1)

Decreased expression (18):
ADI1, LDHD, ZMIZ1, HACD3, HYOU1, NUP93, HERPUD1, VDAC1, CHMP4B, HMGCS1, FBXL12, LYPLA1, CDK20, PGM1, EGF, AAMP, BBS7, FIS1
